Organism: Homo sapiens
Source: Enrichr library LINCS L1000 Chem Pert Consensus Sigs
Set type: genes differentially expressed after treatment with a drug or compound
Resource: https://maayanlab.cloud/sigcom-lincs/#/Download

Up-regulated or higher (248):
PLIN2, NPTX2, TUBB2B, GAP43, SCRG1, E2F2, SLC4A4, ELANE, GOLT1B, IFIT3, CTSG, PPOX, DMBT1, SGCE, PRKAR2B, ANK2, LYPD1, CRIP2, PLA2G2A, IFI6, PLPPR4, PIP4K2C, PLAAT4, LPAR1, LMO2,
TMEM50B, LAMP5, PRPF4, AGT, RPS26, GOLM1, TRIM2, EIF5B, MAB21L2, MT1E, MAN1C1, AREG, PBX3, FGFR3, RNF128, A2M, CNN3, AHNAK2, BANK1, ROBO1, KDSR, IFIT2, ISG15, LAMP3, FKBP9,
RBP1, MT1M, USP1, CFI, NFIB, TCN1, NKX2-2, RNASE3, IGFBP5, HP, PLSCR4, PEG10, MPO, NLGN4X, ISYNA1, CXCL14, SCG3, CRKL, IFIT5, RBM34, CRIP1, MT1H, MDK, ACAT2, CD74,
LXN, CLCA4, IFIT1, GPM6B, SLC2A5, SORL1, ESRRG, COX5B, NSG1, DKK1, RPS27L, BEX1, GPSM2, SLC30A1, THBS1, LRRFIP1, CRABP1, IFI27, CYP4B1, INPP5F, LYRM2, NUDT4, LSM5, MATN2, P2RX5,
MT1G, SPINK1, LGALS3BP, FLT3, PHLDA1, SST, TP53I3, DAXX, NPTX1, CBFB, BID, G0S2, BDH2, AZU1, PLSCR1, TAOK3, PF4, SLBP, S100A2, NELL1, SPAG16, RARRES2, HSD11B2, NEFH, CHGB,
LIPT1, TMEM100, ADGRG2, BAHCC1, CSRP2, CDC20, HSD11B1, GPX7, TMED5, ADIRF, PRDX2, NT5E, TNS3, MDFIC, CHMP4A, KCNJ16, CRYBG1, IFI44L, CH25H, BCAS1, MXRA5, CHN1, FASTKD5, ENOPH1, SLC14A1,
MX1, GRAMD2B, FEZ2, TMEM70, NFE2L2, STEAP3, CLEC11A, ATP10B, CCK, G3BP1, TSPYL4, GREM1, PTX3, CAMK2N1, IFI44, SLC2A10, LSAMP, GATM, NMI, IFNGR1, GSTM3, TRIM22, KIF1A, DDT, LAP3,
PAN2, TXNDC9, CA2, GAL, PRKDC, ASF1A, MFAP4, TGFBR3, BIRC3, GPA33, WASF1, SORD, TOMM20, TMX4, PGAP1, TMT1A, MGP, FSCN1, CR2, RET, ARL6IP1, SPARCL1, SYBU, CXCL8, MT2A,
UCHL1, PLA1A, TENT5A, PLK1, CFH, KRT20, MT1X, MARCKS, EMP2, PDGFD, TBL1XR1, REG1A, CYP26B1, FABP1, DEFB1, CHL1, TSPAN12, ACTA2, NETO2, OLFM1, TNC, TPBG, CLC, FABP5, THBD,
LY75, PVALB, DNASE1L3, ZG16, MT1F, MYCN, RPL39L, IL1R1, LAMP1, HMGN3, SLC2A1, FRZB, ADD3, SLC20A1, STMN2, DNAJA3, PCDH17, SEC61G, BTG3, ABAT, ASAP1, BST2, MT1HL1

Down-regulated or lower (244):
ABCF1, ABCG1, ABHD11, ADA, ADAMTS1, ADH1B, ADIPOQ, AGR2, AKAP1, AKR1A1, ALDH1A1, ALDH2, ALDH3A2, AMOTL2, APBB2, APOC1, ARHGAP25, ARRB2, ATF3, ATP2A3, ATP6V0A1, ATP9A, AUTS2, AZGP1, BASP1,
BIN1, BRD2, CAMTA2, CAVIN1, CCL18, CCR2, CCR5, CD14, CD2, CD3E, CD48, CD84, CD8A, CD9, CDC25B, CDC34, CDK5RAP3, CETN2, CGA, CLDN3, CLDN4, COBL, COL1A2, COPS7A, CPB1,
CTBP2, CYBB, DAPK1, DCN, DDIT4, DHDDS, DLX2, DMXL2, DNAJB1, DNASE2, DNTT, DRC9, DSP, DUSP1, DUSP8, DYNC1LI2, EDRF1, EEF2, EFNA1, EFNB2, EGR1, EHD2, ELF3, EML3, EMP1,
ENO2, EPB41L4B, ESR1, EXPH5, EXT1, EZH2, FHL1, FOXG1, FST, GABRP, GLA, GPNMB, GSAP, HACD1, HERPUD1, HLA-DMB, HLA-DQA1, HMG20B, HPSE, HSPA6, HSPG2, IFITM3, IFRD2, IFT57, IGHMBP2,
IMPA2, ITM2A, JAG1, JCHAIN, KCTD5, KDM7A, KIF1B, KIF5B, KLK5, KLRK1, KRT18, KYNU, LAT2, LCK, LDOC1, LGR5, LHFPL2, LPAR6, LTF, MAOA, MAP7, MBP, MCOLN1, MCTP1, MED13,
MEIS2, MET, MFAP5, MICAL2, MICU1, MID1, MLPH, MMP7, MOXD1, MS4A6A, MTMR1, MTMR14, MTUS1, MYO1E, MYO6, MZB1, NAGK, NAPA, NID2, NKX2-1, NSDHL, NXN, ODC1, OSR2, P2RY13,
P4HTM, PAWR, PDE4DIP, PDGFRL, PERP, PGC, PGGHG, PLA2G15, PLD3, PLIN1, PLK2, PLPP3, PMP22, POMZP3, PON3, POU2AF1, PPP1R15A, PRDX1, PRKCZ, PRMT1, PRSS23, PSMD10, PSMD3, PTER, PTPRM,
PYCR1, QPCT, RBP4, RBPMS, REXO2, RFC2, RGS2, RIPK4, RNF130, RPS6KA1, RRBP1, S100P, SASH3, SAT1, SCGB1A1, SEC13, SETD5, SFRP4, SHTN1, SIDT2, SIK1, SLC12A7, SLC16A6, SLC1A3, SLC25A14,
SLC47A1, SLC7A7, SLCO4A1, SNCA, SORBS2, SPINT2, SRC, SSX1, ST18, ST3GAL5, STAB1, STAG2, SVIL, TACSTD2, TBL2, TFEC, TFF1, TLK2, TLN1, TM9SF3, TMC5, TMEM158, TMPRSS3, TNFAIP2, TNFRSF12A,
TNFRSF17, TNFRSF21, TNFSF13, TPI1, TPSAB1, TPSB2, TRIB3, TSC22D1, TSPAN4, TUBD1, TULP3, VNN1, VSIG4, WSB1, YBX3, ZBTB35, ZBTB38, ZNF589, ZW10

Gene set: ST-4039884
